Organism: Homo sapiens
Source: Enrichr library LINCS L1000 Chem Pert
Set type: genes differentially expressed after treatment with a drug or compound
Resource: https://clue.io/

Up-regulated or higher (33):
ALG12, VAPB, KCNS3, ARID1A, COG7, ABCG4, CDC42EP1, CTAGE1, CASP6, DNAI2, ALPK1, ALDH3A2, GYPA, DPM2, CFH, ADCYAP1, BABAM2, CALM1, PGRMC1, ARID4B, CCHCR1, ATP9B, ADA, GABBR2, CTRL,
ESR1, CPNE6, TM9SF3, CD79B, DUSP3, C2orf72, CACTIN, TMCO1

Down-regulated or lower (17):
- AGK (acylglycerol kinase)
- ALDOA (aldolase, fructose-bisphosphate A)
- ALMS1 (ALMS1 centrosome and basal body associated protein)
- C6orf62 (chromosome 6 open reading frame 62)
- CASQ2 (calsequestrin 2)
- CES2 (carboxylesterase 2)
- CLEC1B (C-type lectin domain family 1 member B)
- DNAJC22 (DnaJ heat shock protein family (Hsp40) member C22)
- HLA-DRA (major histocompatibility complex, class II, DR alpha)
- IFNGR1 (interferon gamma receptor 1)
- ITGA8 (integrin subunit alpha 8)
- ITSN1 (intersectin 1)
- LARP1 (La ribonucleoprotein 1, translational regulator)
- LDB3 (LIM domain binding 3)
- LILRA6 (leukocyte immunoglobulin like receptor A6)
- MVB12B (multivesicular body subunit 12B)
- ZNF862 (zinc finger protein 862)

Set: CPC009 VCAP 6H-lamivudine-10.0
